Set: BRD-K37971917
Species: Homo sapiens
Database: Harmonizome dataset LINCS L1000 CMAP Chemical Perturbation Consensus Signatures
Set type: small molecule perturbation
Association: gene-small molecule associations by differential expression of gene following small molecule perturbation
Measurement: gene expression by L1000 assay

Increased expression (217):
SYNJ2BP, INTS13, ZNF271P, LARS1, GREM1, PTCD3, MINDY2, OGT, ARGLU1, OAT, SLC28A2, MORC4, TIGAR, SNX24, SCG5, SAMD4A, CHP2, VPS13A, XPNPEP3, MOSPD2, ARSF, TEFM, KLHL4, FLCN, CHST5,
VEZT, TUBGCP4, ABHD17B, PPP1R12B, HEATR3, ERGIC2, OAS1, LCP2, SDHAF3, RPE, SLC25A37, ACADM, SLC4A4, AASS, CRYBG3, PKP2, GATC, TEK, PDZD2, MACF1, ERCC4, CD34, ABCB1, ZCCHC4, SCIN,
FASTKD1, NDUFAF4, TASOR2, PCMTD2, ARMC8, ARL5A, DLD, MBTD1, PRPF39, FZD6, L2HGDH, PUM2, FER, RAB23, RAPGEF5, IDH3A, CWH43, NUP210, DPP4, RPL23AP32, WASF3, TAAR3P, CYP19A1, AMD1, LIMD1,
ITFG1, TRA2A, PAIP1, CLDND1, SLC5A1, BCAT1, MINDY3, IFI44L, SPRY4, RUFY3, ZBTB1, CCDC30, CDKL3, FNTB, TCF7, RABGGTB, CEP83, ACOX2, CHRNA6, SNRPN, XRCC2, PAWR, ACKR2, PMS1, STAT1,
AGPAT5, HSD3B2, MED13, RGS5, GLS, RNF128, PTGDR2, ZC3H15, ATP8B1, EFNB1, EXOG, FLT1, RFTN1, NUBPL, MAN2A1, GUSBP3, GDNF, OGG1, ZNF665, SKIC3, TRIM9, ACYP1, ARHGDIB, MAGI1, GLRB,
SEPTIN10, ME1, H2AC25, DPP8, COQ8B, DNTT, VPS35, ZMYND11, DNAJB6, LRRC37A3, TMEM63A, NDUFAF7, MLH3, HIF1A, THAP11, PLS1, HNRNPK, PLS3, CRBN, ARMC1, USP33, RNGTT, AP5M1, TUBAL3, NBEA,
PSPH, PLAC1, ABHD18, REXO2, NHERF4, RIOX2, GIPC2, AGAP1, ZBED8, UNG, CPM, PTPRE, KRIT1, EFR3A, VPS53, ABLIM1, ATP5F1C, CROCCP3, ODR4, MOXD1, HAUS2, TCFL5, ABHD6, CSRNP3, CNN3,
CALD1, DET1, STRN3, WASHC4, GATA6, CRHR2, SPATA7, NOC3L, ZNF44, CHRNA5, PXMP4, IL18, TCEAL9, KCTD3, BICD1, UQCRC2, ZNF706, NR5A2, KLHL23, NARS1, POLR1B, HDGFL3, TXNDC15, SNX7, THSD7A,
H1-0, CNOT7, HTR4, ACLY, EPB41L4B, ITGA7, REPS1, CTTN, HAND2-AS1, CAPRIN2, YWHAB, KBTBD11, SEPTIN8, EXO1, RAD21, SPARC, FAIM

Decreased expression (220):
KAT5, FTH1, TIMP1, CHD3, WDR13, ACP2, SF3B2, CPSF4, CKMT2, CHERP, ZBTB22, ARFGAP2, PIK3CB, IL23A, TFPT, PTPRU, POLR3C, SPAG7, FGGY, KHDRBS1, RPA2, HMGCL, NSD1, CACFD1, MYOM1,
CUL7, PELP1, TBC1D13, TCF25, GPKOW, CAMSAP1, ST7, HCFC1, HTT, IFT122, DTNB, DDX43, FOSB, HDAC6, BCKDHA, EDC4, ZPR1, MPPED1, MNMIP1, CEP131, PARL, SPDEF, FUZ, GABBR2, TFE3,
TBCB, SART1, TNFRSF1B, DCPS, HSD17B3, CDK16, TRAPPC6A, PSMD4, EFHD1, IGFBP2, PLPPR1, EEF1A2, PAK4, DRAP1, MYO5A, HSPB3, FOXA1, ENO3, IQCE, KRT15, RRBP1, DPP3, MYL2, CDK5RAP2, BSN,
POLR2H, NRGN, GTF3C5, RABGGTA, MMP13, LINC00623, YIPF2, RELA, ARF5, SLPI, CELSR2, MEPCE, BCL7B, ALCAM, GPR107, ARNT, SIPA1, GBF1, SLC35C1, TOR3A, SSTR4, NMT1, RBM15, ABCF1, GOLGA3,
ARAF, MEGF9, ZNF282, SCUBE2, NINJ1, SMARCA4, NFIX, PACS1, GTF2H4, TOM1, LCN1, SNED1, PIAS3, AARSD1, GPR137, PRR14L, PCDHGA9, RNF121, DLGAP5, KIAA0319, MB, CBS, C11orf68, CCS, KIF2C,
PI4KB, SLC2A6, EXOSC7, KCNH1, PLXNB1, RAB27B, C14orf93, SLC9A8, SAFB, SAE1, PSMC1, CST3, NDST2, WDR62, MLPH, RNF25, ZNF671, CA5B, RAB13, TSSK1B, TSR2, RXRB, P2RY10, ADIRF, LYPD3,
ITIH3, GNL1, RBM10, FIBP, TMEM132A, HROB, BIRC5, TMPRSS4, CAPN1, CYP4F11, MUC1, ZDHHC4, DDB2, VOPP1, SLC17A7, KRT14, MIS18BP1, POLD2, NSD3, CD226, DCTN1, ISYNA1, C1orf159, GMEB2, SEC16A,
KCND1, PMF1, ADCY2, PSMD13, ZBTB48, CTNNBIP1, DPF2, ZXDC, LANCL2, SIDT2, ZNRD2, DDX6, POU6F1, PLPPR3, CRYM, AQP1, SDC4, PLAAT1, GNL2, GAPDHS, CCNO, PRUNE1, DGCR11, C2, ZMIZ2,
GPR17, PHKG2, PRPF19, WBP1L, PYGB, FLII, COG4, KIF3C, TCL6, TJP3, DNASE1L1, TANC2, MFN2, CTDP1, PSMB7, CFAP410, ZNF768, GABRA3, CYP26A1, SLCO5A1
